Organism: Homo sapiens
Source: ChEA3 benchmark signatures
Content: genes that go down after a single transcription factor is knocked out, knocked down or overexpressed (GEO study)

Genes (341):
PFDN5, TOMM7, UTP18, VAPA, DGUOK, TCEAL9, NME1-NME2, WASHC2C, TBCB, H2BC12L, POLR3K, PRSS23, PSMG1, MRPL3, ZWINT, BZW2, UXT, ID1, PSMC1, NDUFS6, PSMB1, FJX1, ACTN4, PCNA, PPIA,
H2AC6, SLIRP, FTSJ3, RPSA, TRIAP1, CES1, BAG3, B2M, RFTN1, SET, PFN1, MYL12B, TUBB3, IFITM2, ANXA2P2, H2BC12, APIP, COA3, GSAP, SFN, CST2, POLR2G, CSAG3, S100A6, DPM3,
CLTA, ARL8B, SGK1, TRIP13, PSME3, SIGMAR1, SNRPD2, TALDO1, FNTA, ANXA7, NAMPT, RPLP1, PMAIP1, CNBP, PSMB6, VDAC3, CD9, LRRC59, ACOT9, TCEAL1, ZBED5, CKS1B, SPA17, HMGN2, MSN,
FGF13, CYBA, TST, TARS1, NMI, CCNC, ITM2B, NME1, NHP2, RPL29, RAB13, PSMD6, RAP1B, GLA, MRPL58, DDB1, MGST3, RPL36A, LSM3, DRG1, DDX24, ATP5F1C, ATP5MC1, MCTS1, PRDX1,
XAGE1B, GNG11, PGRMC1, SLC35B1, PSMA5, PDCD5, WASHC2D, COX6B1, SQOR, TUBB6, PPA2, SEC13, TMEM126B, NDUFB8, STAMBP, TAF10, CIRBP, ATP6V0B, FAU, TM4SF1, GGCT, VRK1, HSBP1, PSMD4, CST1,
RPL17, S100A10, PTX3, GGH, TMED9, COPB1, VPS35, RTN3, SNF8, NDUFB11, CXCL8, PSMA6, ANAPC5, SLC20A1, RPP30, SOD1, ANXA2, MTIF2, CAPRIN1, MRPL18, OASL, SEC31B, PTPRK, PSMB4, UBA1,
SMURF2, ACTG1, EIF4G2, NPC2, CCT5, BANF1, SEC61G, PSMD10, PSMA7, JTB, FIBP, SNRNP25, NDUFB1, IMPDH2, IFI44, USP14, NBR1, CAVIN3, SIGLEC15, ZPR1, IFI16, DDX50, CALCOCO2, COXFA4, MOAP1,
HMGN1, CSDE1, ATP5IF1, GTF3A, MPRIP, CD2, SUB1, CCNB1IP1, IFIT1, EIF3CL, EIF3H, RPS24, MPC1, UGP2, LIPA, BOLA2B, FXYD5, PFN2, TXN, ESR1, PTGES3, NOP10, CCL2, EIF4A3, PSMC6,
PRSS3, MIR21, HSP90AA1, UBL5, PHB1, ANXA1, CDA, DYNC1H1, H2AC18, CALB2, RPS21, RNF113A, POLR1D, CST4, TMEM59, IFIT3, MARCHF5, GPX1, PALM2AKAP2, MRPL24, RPLP0, PLAAT3, ATP5PF, CTSC, GLRX5,
POP4, BEX3, RFC4, PSMC2, HIGD1A, PSMB7, NOP53, METTL5, TMSB15B, EIF3G, U2AF1, MMADHC, RPL39L, TXNL1, GALNT14, RABAC1, RAN, ATRAID, CCT7, CBX1, RPL21, SNW1, EDF1, SNRPG, ACP6,
TPRKB, GBA1LP, RPS2, REXO2, RPL27, MAOA, RAC1, LMBRD1, BIRC2, PSMA1, HSD17B12, DAP3, TMEM106C, RPS27L, NAE1, JPT1, ISG15, GMFG, TCN1, RPS3, BLVRB, PSMD14, IFITM3, RNASET2, TUBA1A,
GNPAT, GSTO1, NAP1L1, NPM1, GDI2, PTTG1IP, ARMCX6, CMTM6, GOLGA7, SERPINB2, CEP170, VPS26A, ARHGAP29, CHMP2A, TYMS, TGFBR2, NCF2, LAPTM4A, VKORC1, PDHX, POP5, HNRNPA1P10, CHCHD2, TIMCC, H1-2,
IGFBP4, NFKBIA, TIMP1, RPS13, GSTM3, ATP5MG, AHCY, EIF5, HMGN3, CUEDC2, MXRA7, RPL36, LPXN, SH3BGRL, PLIN2, UBE2E1, FHL2, ATP1A1, UBA52, RND3, GRN, TRMT112, CCDC90B, TSG101, LYRM2,
INPP5A, NEDD8, MMP1, DYNLT1, TCEAL4, RPS4X, METTL9, GOLGA5, NDUFS3, CCT2, KCMF1, RPA3, NONO, CCT4, COX7B, IFIT2

Experiment: ESR1 MUT HUMAN GSE1045 CREEDSID GENE 1193 DOWN
